Gene set: BRD-K99252563_QL-XII-47_MDAMB231_3_h_0.04_um
Species: Homo sapiens
Database: Harmonizome dataset LINCS L1000 CMAP Signatures of Differentially Expressed Genes for Small Molecules
Set type: small molecule perturbation
Association: gene-small molecule associations by differential expression of gene following small molecule perturbation
Measurement: gene expression by L1000 assay

Increased expression (36):
SMARCA1, ITM2C, PHLDA1, GOLT1B, XIST, NFIL3, PEG10, FGFR3, DLK1, TSC22D3, TIPARP, TACSTD2, NR3C1, FOXF1, FZD7, PDGFC, EGR2, STC2, ID4, KLK11, IL1R1, ARMCX2, ARL4C, AQP3, ADO,
CDKN1B, SYNJ2, DPP4, LYPD1, GDF15, CYP1B1, PECR, CNN3, COLEC12, HES1, TSPAN8

Decreased expression (38):
- MAN1A1 (mannosidase alpha class 1A member 1)
- NRCAM (neuronal cell adhesion molecule)
- LXN (latexin)
- HIRA (histone cell cycle regulator)
- LUM (lumican)
- S100A8 (S100 calcium binding protein A8)
- MMP11 (matrix metallopeptidase 11)
- DUSP3 (dual specificity phosphatase 3)
- DLST (dihydrolipoamide S-succinyltransferase)
- TCN1 (transcobalamin 1)
- PECAM1 (platelet and endothelial cell adhesion molecule 1)
- 1060P11.3
- CXCL9 (C-X-C motif chemokine ligand 9)
- THBS2 (thrombospondin 2)
- HHEX (hematopoietically expressed homeobox)
- FCGR1BP (Fc gamma receptor Ib, pseudogene)
- SERPINA1 (serpin family A member 1)
- SPR (sepiapterin reductase)
- UGT2B28 (UDP glucuronosyltransferase family 2 member B28)
- MAGEA3 (MAGE family member A3)
- TSPAN13 (tetraspanin 13)
- TMEM176B (transmembrane protein 176B)
- RARRES1 (retinoic acid receptor responder 1)
- MAGEA6 (MAGE family member A6)
- HLA-DPA1 (major histocompatibility complex, class II, DP alpha 1)
- MMP9 (matrix metallopeptidase 9)
- TFF1 (trefoil factor 1)
- TMEM45A (transmembrane protein 45A)
- ACKR3 (atypical chemokine receptor 3)
- S100A9 (S100 calcium binding protein A9)
- CHGB (chromogranin B)
- CDC42 (cell division cycle 42)
- NAT1 (N-acetyltransferase 1)
- IGHM (immunoglobulin heavy constant mu)
- TNFSF13 (TNF superfamily member 13)
- GLUL (glutamate-ammonia ligase)
- ASS1 (argininosuccinate synthase 1)
- RAD51C (RAD51 paralog C)
